Organism: Rattus norvegicus
Source: Enrichr library DrugMatrix
Set type: genes differentially expressed in rat or human cells and tissues after a compound
Resource: https://ntp.niehs.nih.gov/drugmatrix/

Up-regulated or higher (276):
Aadat, Abcb11, Abcc2, Acadm, Acox2, Acp2, Acsl4, Adi1, Adora3, Ahcy, Akr7a3, Alad, Alb, Ammecr1l, Anpep, Apcs, Apoa5, Apoc1, Araf, Arf4, Arl8b, Tat, Atosa, Atp5mc1, Atp6ap2,
Avpr1a, Baat, Banf1, C13h1orf115, C1qbp, C3, Cbs, Ccdc47, Ccdc80, Ccl22, Ccl6, Cdc42, Cdh1, Cdo1, Chst10, Cib1, Cib2, Cideb, Cisd1, Clcn1, Clk4, Cltc, Clu, Coa5, Col2a1,
Copb2, Cops9, Cp, Cpb2, Cpn1, Cpq, Cpt1a, Cr1l, Csde1, Cth, Ctsh, Ctsl, Cul3, Cyb5a, Cyp17a1, Cyp1a2, Cyp2c11, Cyp2f4, Ddc, Ddx42, Degs1, Diaph1, Dnase1l3, Dpp4, Dpys,
Dram2, Dsp, Dusp7, Eif5, Emc3, Enpp2, Esd, F10, F5, Fabp7, Fam120a, Fam91a1, Fbxw11, Fcf1, Fmo1, Fth1, G6pc1, Gc, Gdf15, Glod5, Glul, Gnb1, Gnmt, Gpat4, Grhpr,
Grn, Grpel1, Gys2, Hacl1, Hadh, Hand1, Hao2, Hcfc1r1, HIAT1, Hif1a, Hmga2, Hmgn1, Hprt1, Hrg, HSD3B, Hspa8, Icam1, Isca2, Isg20l1, Itih3, Itih4, Ivns1abp, Kansl2, Kat2b, Klf9,
Pnp, Kmo, Kynu, Lamp2, Lman1, LOC120101643, LOC120102456, LOC302085, LOC679725, Lrp1, Map2k5, Marchf6, Marf1, Mat1a, Mdfic, Mgat3, Mgmt, Mgst1, Minpp1, Mpc1, Mrfap1, Mrps12, Mrps23, Mrps25, Mrps5,
Mtch2, Mtpn, Myadm, Myo1b, Ndufa3, Ndufb10, Ndufb11, Nedd4, Nedd4l, Nipsnap1, Nipsnap3a, Nlgn2, Nr1h4, Nr3c1, Nrep, Otc, Pacc1, Pah, Papss2, Pcbp1, Pccb, Pck1, Pdia5, Pecr, Pfkfb1,
Pgam1, Pigr, Plg, Plpp3, Pnpla2, Popdc2, Ppp1ca, Ppp1r3c, Ppp3ca, Ppp4r3a, Prdx4, Prkar2a, Prkd3, Proc, Prr14, Psmd11, Psme4, Pts, Pttg1ip, Pxmp4, Pyroxd2, Rai14, Rbbp7, Rdh16, Rmnd5a,
Rnase4, Rnf19a, Rpl10, Rpl6, Rps8, Rraga, Scp2, Sdcbp, Sds, Selenop, Serpina10, Serpina3c, Serpina3n, Serpind1, Serping1, Sert1, Slc10a1, Slc17a5, Slc25a3, Slc2a2, Slc38a3, Slc38a4, Slc39a8, Slc40a1, Slc7a9,
Slco2b1, Sltm, Smagp, Smim14, Snw1, Snx24, Snx5, Sorbs2, Spcs3, Sqor, Srd5a1, Srd5a2, Srsf5, Stac3, Stag1, Stard7, Stat3, Stmp1, Sult1a1, Sult1e1, Dst, Sypl1, Tacr1, Tcp1, Tfam,
Tgoln2, Tmem97, Tnf, Tpt1, Trappc1, Tsen34, Tspan12, Txnip, Ube2b, Ube2j2, Ubl3, Ugdh, Upb1, Usp7, Vdac3, Vegfa, Vps51, Vtn, Wbp2, Wdr83os, Xylb, Ywhah, Zeb1, Zfand6, Zfp36,
Zfp36l1

Down-regulated or lower (324):
Acaa1b, Acaa2, Acads, Acly, Acsl1, Acss2, Acy1, Agpat2, Ak2, Akr1a1, Akr1c14, Akr1d1, Alas2, Aldh6a1, Amacr, Amfr, Anapc11, Ang, Apoa1, Apoa2, Apoe, Aqp5, Arf5, Arhgap8, Arhgef28,
Arl6ip5, Atp13a1, Atp5f1a, Atp5f1d, Atp5mc3, Atp5pb, Atp5po, Atp6v0b, Atp6v1f, Azgp1, Bckdhb, Bkgd, Bola1, Bri3, Bsg, C18h18orf32, C1qa, C1qb, C1qc, C4bpa, C4bpb, Ca3, Camk1, Carhsp1, Ccdc12,
Ccs, Cela1, Ces1c, Ces1e, CES5, Cfi, Chchd3, Ciao2a, Cisd3, Cldn3, Clec4f, Clns1a, Cmbl, Cmc1, Col18a1, Comt, Cope, Copz1, Copz2, Cox7a2l, Cox7b, Crot, Csrp1, Ctla2a, Cycs,
Cyp2a2, Cyp2c22, Cyp2c6, Cyp2e1, Cyp3a18, Cyp7a1, Dcxr, Decr1, Dgat2, Dio1, Dnajc15, Dohh, Dph3, Dstn, Dusp3, Ebp, Ebpl, Echdc1, Echdc2, Echs1, Eci3, Eef1b2, Eef2, Ehhadh, Eif2s2,
Eif4a1, Eif4g2, Erlin1, Exosc4, Fabp1, Fads2, Fahd1, Fahd2a, Fam98a, Fasn, Fbxw5, Fcna, Fetub, Fgb, Fkbp11, Fmc1, Fst, G0s2, Gadd45gip1, Gamt, Gcgr, Gch1, Gclc, Gclm, Gdi2,
Gjb1, Gnpnat1, Gsta3, Gucy1b2, Hacd2, Hp, Hpn, Hsd17b10, Hsd17b2, Hspb8, Hspe1, Ibsp, Ilk, Isca1, Isoc2b, Itpa, Kcna2, Kdelr1, Kdelr2, Khk, Lage3, Lcat, Ldha, Ldhal1, Ltap1,
Macrod1, Macroh2a1, Mag, Mal2, Manf, Marveld1, Mdh2, Me1, Mpst, Mrpl11, Mrpl15, Mrpl17, Mrpl27, Mrpl28, Mrps7, Msrb1, Mst1, Mtarc1, Mtarc2, Mxd4, Napa, Naxd, Ndufa10l1, Ndufaf8, Ndufb5,
Ndufb7, Ndufb8, Ndufv2, Nedd8, Nfib, Ninj1, Nme2, Npc2, Nqo1, Nr0b2, Nr1h3, Nsdhl, Nubp1, Nudt4, Oaf, Osgin1, Ostf1, P4hb, Pabir1, Pbld1, Pdcd6, Pdcd6ip, Pdia3, Pdia4, Perp,
Pfdn1, Pfdn5, Pgk1, Pgrmc1, Pgrmc2, Phb2, Phlda3, Pitpnb, Pklr, Pon1, Pop5, Ppa1, Ppif, Prdx1, Prdx2, Prodh2, Prph, Psma5, Psma6, Psmb10, Psmb3, Psmb4, Psmc1, Psmc4, Psmd6,
Psme2, Rab5if, Rack1, Raly, Ran, Rarres2, Rbis, Rbm8a, Rbp1, Rcl1, Retsat, RGD1561181, RGD1565157, Rida, Rnaset2, Rnls, Rpl10a, Rpl12, Rpl23, Rpl29, Rpl32, Rpl35a, Rpl39, Rps10, Rps11,
Rps15, Rps17, Rps19, Rps20, Rps3a, Rps6, Rpsa, Rrp7a, S100a16, Samm50, Sar1b, Sc5d, Sdf2l1, Sdf4, Sec11c, Sec22b, Selenof, Selenoh, Selenow, Serpina11, Shmt2, Slc22a1, Slc22a7, Slc25a20, Slc27a2,
Smad5, Snrnp25, Snrnp27, Sod2, Spp2, St3gal6, Stap2, Stard10, Suclg1, SULT1C1, Sult2a1, Swi5, Tbca, Tfrc, Timm10, Timm13, Timm8a1, Tln2, Tmbim6, Tmed2, Tmed7, Tmed9, Tmem14c, Tmem150a, Tmem205,
Tmem223, Tmem256, Tollip, Tprg1l, Tram1, Trir, Tsc22d1, Tst, Txn1, Txndc12, Txndc15, Tyrobp, Ugp2, Ugt2b15, Uqcc2, Uqcrc2, Uqcrh, Urod, Use1, Vkorc1, Wbp1l, Ybx1, Ybx3, Yrdc

Gene set: Daunorubicin-3.25 mg/kg in Saline-Rat-Liver-1d
